Organism: Mus musculus
Source: Enrichr library HDSigDB Mouse 2021
Set type: gene signatures collected for Huntington's disease research
Resource: https://www.hdinhd.org/

Genes (177):
Rab8a, Capza1, Tmed7, Dnaja1, Rps18, Cisd1, Rps7, Serping1, Tecr, Rps3, Ddx3y, Rap1a, Bsg, Pabpc4, Snx27, Fgb, Capza2, Gm5414, Pklr, Rps25, Acbd3, Krt73, Rps9, Rab5b, Ddx1,
Vps26a, Snd1, Coq8a, Rps10, Cryz, Psmd9, Rps14, Tmbim6, Rpl32, Commd9, Ccdc93, Eif4g1, Tmed4, Sec23a, Rpl3, Fkbp2, Washc1, Tmt1b, Sec24c, Rps11, Rpl6, Arpc4, Ttr, Fam98a, C3,
Hnrnpk, St3gal4, Clptm1, Gna11, Cct8, Rab6a, Anxa6, Caprin1, Rpl23a, Dtx3l, Napa, Mgat2, Actr3, Rpl38, Uso1, Golph3, Dhcr24, Ddx5, Cyp8b1, Xylb, Tmed10, Atxn2, Alb, Rdh11, Apoa1,
Rab1a, Arpc5, Gnb2, G3bp1, Lgals9, Cope, Krt78, Agpat2, Rps8, Lman1, Gltpd2, Arpc2, Snx1, Tcp1, Dpp4, Clu, Copz1, Rpsa, Nucb1, Npm1, Eea1, Ap2a1, Dnm1l, H2ax, Mrpl50,
Snx2, Cfhr4, Apoc3, Sec13, Ehd3, Tm7sf2, Rdh16, Apoa5, Eef1a2, Fmo5, Glyctk, Rab10, Nsf, Rtn3, Ccdc22, Rpl15, Drg1, Hagh, Fxr1, Rpl9, Itih4, Fis1, Capzb, Eef1a1, Rps2,
Hnrnpd, Krt1, Abcb11, Apoa2, Stbd1, Bet1, Sec22b, Man2a1, Hsd17b13, Acat2, Rab18, Cfb, Gnb1, Fam3c, Stx16, Pabpc1, Rab21, Srsf2, Copa, Washc4, Tmed9, Cct4, Apoe, Farsb, Lman2,
Ehd1, Commd5, Septin7, Aldoc, Rpl10a, H2ac19, Actr1a, Washc3, Amdhd1, Dynll1, Naa15, Eif4b, Tm9sf4, Kng2, Fam120a, Apoa4, Eif5a, Krt5, Gsta13, Echdc1, Rab1b, Eif4g3, Gnao1, B4galt1, Sec24d,
Rtraf, Hsd17b6

Gene set: Endoplasmic reticulum/Golgi Vesicle Protein Composition PMID16615899
Study: PMID:16615899
